Organism: Homo sapiens
Source: Harmonizome dataset LINCS L1000 CMAP Signatures of Differentially Expressed Genes for Small Molecules
Set type: small molecule perturbation
Association: gene-small molecule associations by differential expression of gene following small molecule perturbation
Measurement: gene expression by L1000 assay

Increased expression (73):
- HBB (hemoglobin subunit beta)
- LPL (lipoprotein lipase)
- MCOLN1 (mucolipin TRP cation channel 1)
- FABP4 (fatty acid binding protein 4)
- ANXA1 (annexin A1)
- AREG (amphiregulin)
- COMP (cartilage oligomeric matrix protein)
- PAWR (pro-apoptotic WT1 regulator)
- MTUS1 (microtubule associated scaffold protein 1)
- ELANE (elastase, neutrophil expressed)
- H2BC21 (H2B clustered histone 21)
- SLC39A8 (solute carrier family 39 member 8)
- H1-2 (H1.2 linker histone, cluster member)
- CFD (complement factor D)
- RBMS1 (RNA binding motif single stranded interacting protein 1)
- CCL18 (C-C motif chemokine ligand 18)
- TCF7L2 (transcription factor 7 like 2)
- COL10A1 (collagen type X alpha 1 chain)
- ID1 (inhibitor of DNA binding 1)
- SDC2 (syndecan 2)
- H2BC5 (H2B clustered histone 5)
- DUSP1 (dual specificity phosphatase 1)
- 1060P11.3
- CRIM1 (cysteine rich transmembrane BMP regulator 1)
- TIMP3 (TIMP metallopeptidase inhibitor 3)
- ACTA1 (actin alpha 1, skeletal muscle)
- RGCC (regulator of cell cycle)
- HMGCS2 (3-hydroxy-3-methylglutaryl-CoA synthase 2)
- TPSAB1 (tryptase alpha/beta 1)
- RPS6KA2 (ribosomal protein S6 kinase A2)
- CILP (cartilage intermediate layer protein)
- AZGP1 (alpha-2-glycoprotein 1, zinc-binding)
- SCGB2A2 (secretoglobin family 2A member 2)
- IRAK1 (interleukin 1 receptor associated kinase 1)
- TPM1 (tropomyosin 1)
- TMEM158 (transmembrane protein 158)
- CHI3L1 (chitinase 3 like 1)
- COL11A1 (collagen type XI alpha 1 chain)
- KRT7 (keratin 7)
- ATF3 (activating transcription factor 3)
- H2AC6 (H2A clustered histone 6)
- OLFM4 (olfactomedin 4)
- LPIN1 (lipin 1)
- PELI1 (pellino E3 ubiquitin protein ligase 1)
- DEFA4 (defensin alpha 4)
- AEBP1 (AE binding protein 1)
- DUSP4 (dual specificity phosphatase 4)
- EREG (epiregulin)
- CXCR4 (C-X-C motif chemokine receptor 4)
- BEX1 (brain expressed X-linked 1)
- CTSZ (cathepsin Z)
- CCN1 (cellular communication network factor 1)
- ANOS1 (anosmin 1)
- RBP4 (retinol binding protein 4)
- CLC (Charcot-Leyden crystal galectin)
- CCN2 (cellular communication network factor 2)
- SOX9 (SRY-box transcription factor 9)
- DCN (decorin)
- PPARG (peroxisome proliferator activated receptor gamma)
- PCDH9 (protocadherin 9)
- ANPEP (alanyl aminopeptidase, membrane)
- CD163 (CD163 molecule)
- TPSB2 (tryptase beta 2)
- H2BC8 (H2B clustered histone 8)
- MAP7 (microtubule associated protein 7)
- ITGA6 (integrin subunit alpha 6)
- MFAP5 (microfibril associated protein 5)
- ID4 (inhibitor of DNA binding 4)
- FOSL1 (FOS like 1, AP-1 transcription factor subunit)
- CBS (cystathionine beta-synthase)
- TAGLN (transgelin)
- DPYSL3 (dihydropyrimidinase like 3)
- SERPING1 (serpin family G member 1)

Decreased expression (45):
ALDH7A1, ALDH9A1, ARMCX6, ATP9A, C1orf54, C2CD5, CCNF, CD81, CDCA4, CDK4, CDKN1C, CTSH, DEGS1, EIF1AX, EIF4A3, FIS1, GATA3, GNPDA1, HSPA8, IDI1, IGFBP5, KCTD12, LOC100272216, LPCAT1, MELK,
NR2F2, PCNA, PEG10, RAB20, RRAS2, SCD, SEMA5A, SLC2A3, SMC1A, SUCLG2, TFPI2, TMEM97, TOP2A, TRAPPC4, TXNDC9, UBE2A, UBE2C, UCP2, UGCG, XIST

Set: BRD-K65242613_-666_MCF7_24.0_h_10.0_um
